Gene set: Lamotrigine-26 mg/kg in CMC-Rat-Kidney-3d
Species: Rattus norvegicus
Database: Enrichr library DrugMatrix
Set type: genes differentially expressed in rat or human cells and tissues after a compound
Resource: https://ntp.niehs.nih.gov/drugmatrix/

Up-regulated or higher (310):
Dus1l, Cotl1, Decr1, Scn4a, Pacc1, Avpr2, Tmlhe, Ndel1, Nipsnap1, Park7, Nr1h4, Man2a1, Adh1c, Galnt2, Chd4, Hacl1, Rps17, Prelid1, Use1, Cnn3, Fh, Smagp, Cbs, Dlc1, Rbpms2,
Trappc1, Mag, Pyroxd2, Crat, Hadhb, Kcna2, Baat, Atp6v0b, Cryz, Acp2, Prodh2, Mmp2, Tob2, Lamp1, Zfx, Fth1, Slc22a12, Cyb5a, Snx5, Trak2, Tsc22d1, Guk1, Pi4ka, Lyplal1, Maf1,
Fcf1, Mrps5, Nedd4, G6pc1, Igfbp3, Inmt, Ankrd46, Rab17, St6galnac3, Dpp7, Adora3, Fbxo9, Spp2, Higd2a, Txnip, Ddx6, Rps15, Ddc, Plcg1, Fcgrt, Ciapin1, Acaa1b, Tcea3, Stmp1, Nat8f3,
Kcnt1, Col4a5, Prss8, Plpp3, Pah, Fkbp5, Ppp4r3a, Auh, Cyp2e1, Lamtor1, Gpx3, Chst10, Mllt6, Thnsl2, Ppp1r18, Clcn1, Tsku, Gstt3, Tpt1, Grhpr, Med25, Mtdh, Slc7a9, Slc25a10, Ctsl,
Pts, Eef2, Cpne3, Ctsf, Prph, Ca3, Mpp1, Apoo, Ugdh, Vps51, Kiaa1191, P4hb, Glyatl2, Ephx2, Ypel3, Sat2, Furin, Ctdsp1, Bach1, Kti12, Rai14, Emc3, Slc25a25, Hmga2, Scnm1,
Slc6a8, Slc7a7, RGD1564906, Nnat, Id2, Add3, Ethe1, Grn, Gnb1, Wdfy1, Pck1, Psmd11, Nlgn2, Isg20l1, Churc1, Eci3, Gda, RT1-DMb, Ptcd3, Pecr, Bsg, Thada, Usp2, Gamt, Folr1,
Ptpa, Pcbp4, Pxmp4, Tpcn1, Igsf11, Gabarap, Map2k5, Hrg, Mgll, Atp5mc2, Atp6v1c2, Atp5mc3, Glul, Adipor2, Lrpap1, G0s2, Rin2, Macrod1, Rnpep, Nptxr, Kmt2b, Acox1, Src, Ldhb, Nus1,
Slc25a30, Fbp1, Id3, Esd, Slc4a4, Sert1, Arl8a, Klf9, Cpeb4, Srrm1, Cuta, Exosc5, Nme3, Pnpla2, Cisd1, Gclc, Mtarc2, Gstm1, Gsta3, Rab11fip5, Etnk1, Rtl8a, Haao, Acss2, Atp6v0e2, Glb1,
Man2c1, Gldc, Ndufs7, Agpat1, Tgoln2, Slc6a18, Acsm2, Tmem51, Vapb, Wbp2, Crtap, Maf, Pigr, Ndufb8, Fuca1, Espn, Ptprj, Coa5, Pgap6, Khk, Fbxw5, Akr1a1, Dusp2, Rhoc, Mgst1,
Xylb, Btbd2, Psmd2, Prodh1, Hand1, Ndufa3, Neurl2, Slc19a1, Rmnd5a, Tmem252, Med1, Slc27a2, Eps8, Minpp1, Cfl1, Cnpy3, Nr1h3, Asic3, Slc17a5, Inhbe, Araf, Aifm1, Calm3, Msrb1, Ipmk,
Hexa, Sdhb, Podxl, Psmd3, Banf1, Mif, Glmp, Cbx6, Popdc2, Creg1, LOC120101643, Tsc22d4, Rps3a, Palm2akap2, Vdac3, Bmpr2, Dgkg, Smad5, Acat1, Ppcs, Bdh2, Slc13a2, Sumo3, Egln1, Sars1,
Csde1, Slc3a1, Kmo, UGT1A6, Pcsk7, Acadvl, Atp1b1, Fmo1, C18h18orf32, Pias1, Ube2j2, Sptbn1, Tst, Agxt2, Htra1, Clybl, Glod5, Dab2ip, Tns1, Tacr1, Pbld1, Slc2a5, Rab11fip3, Sdhd, Hpn,
Cpt1a, Hadh, Pkd2, Etfb, Cmbl, Uap1l1, Chd1l, Sgta, LOC682217

Down-regulated or lower (290):
Mpc1, Kdelr1, Tagln, Ldha, C13h1orf116, Tff3, Idh3g, Cd63, Aspa, Actr10, Chordc1, Tceal9, Slc7a12, Mtmr6, Ces1c, Rad23b, Ran, Psmg1, Txndc15, Ezr, Lactb2, Gdi2, Ppa1, Psph, Btf3,
Pgrmc1, Tardbp, Ppp1cc, Rps19, Pdia3, Dhrs1, S100a4, Rpl32, Lmbrd1, Trir, Fmo3, Tbca, Scp2, Itgb1, Iah1, Hmgn3, Emc10, Msl3, Mal2, Selenof, H1f0, Lgals3bp, Rpl29, Cltrn, Msmo1,
Cdc50a, Ccng1, Atrnl1, Npm1, Clta, Fos, Rpl39, Cept1, Hspe1, Aadat, Canx, Cdo1, Adi1, Cox5a, Hsd17b12, Hsbp1, Atp5mf, Rpl21, Cmpk1, Stx7, Clcnka, Ndufv2, Sub1, Pklr, Btbd1,
Shisa5, Anxa1, Cd48, Srsf11, Rpl6, Psma5, Galnt11, Defb1, Rpl23, Bkgd, Cacybp, Prdx1, LOC685548, Gclm, Junb, Gucy1b2, Dynll1, Selenop, Rab5if, LOC103690178, Nap1l4, Acta2, Atp5f1d, Bend5, Psma4,
Nedd8, Uqcrh, Rps20, Tnc, Mgat3, Septin4, Mtch2, Micos10, Gbe1, Atp5pb, LOC100910973, Calb1, Mrps16, Sult1c2a, Gatm, Tmem183a, Gstp1, Wsb2, Arf4, Sdcbp, Cycs, Pfdn5, Txn1, Mdh2, Aldh6a1,
Ppp1cb, Ctnnal1, RGD1565157, LOC690109, Ccdc47, Tmem128, Dio1, Acads, Slc31a2, Lyz2, Bzw1, Tmed7, Eif4g2, Fxyd2, Cs, Kank1, Ldhal1, Pgam1, Klc1, Hmgn1, Mrps23, Dnaja2, Dusp7, Rbm39, Anxa5,
Uqcrc2, Ankrd13c, Arl8b, Mpnd, Pcbp1, Mrfap1, Hspa4, Ak4, Hprt1, Tmem65, Nme2, Pmvk, Rpl10, Tpm4, Uck1, Hspa5, Vdac2, Hnmt, Arl2bp, Mrps12, Chmp5, Tmem14c, Rpsa, Pdrg1, Tubb4b,
Pabir1, Rraga, Calm2, Sod2, Atp5mc1, Pttg1ip, Uba2, Ccn2, Rpl10a, Rab11a, Nrep, Anpep, Cd74, Ivns1abp, Adss2, Fahd2a, Ube2b, Upb1, Swi5, Slc25a3, Rps6, Plod2, Pitpnb, Plekhb2, Spp1,
Dnajc9, Nek7, Pole4, Ndufa5, Ywhah, Tram1, Hbs1l, Ppp2ca, Csrp1, Ctsh, Cox7b, Ubqln1, Retsat, Gal, Plau, Rfk, Tspan12, Dstn, Flna, Ndufb10, Ankrd10, Psmc1, Egf, Btg2, Ostf1,
Ppm1b, Chpt1, Scoc, Tspan3, Clns1a, Ier2, Zfp36l1, Comt, Rps11, Ptger3, Sostdc1, Gsta2, Zfp36l2, Pgk1, Pnrc2, Slc35b3, Irf2bpl, Isoc2b, Pccb, Cox19, Snrnp27, Mrpl16, Ppp1r1a, Hao2, Dpp4,
Igfbp5, Ndufb5, Yipf5, Zfand6, Thap4, Atp5f1a, Rhoa, Nfe2l2, Fmc1, Ibsp, Pnrc1, Cx3cl1, Tagln2, Efr3a, Slco1a1, Tceal8, Akr7a3, Rack1, Sparc, Pls3, Polr2f, Ccni, Nr0b2, Prdx2, Pcolce,
Tmed2, Ranbp1, Cyb5b, Cops2, Atp1b3, Mrpl17, Echdc1, Psma1, Rida, Dohh, Samm50, Acadm, Nudt4, Ak3, Atp5po
